# BRD-A43155244_-666_A375_6.0_h_10.0_um

Organism: Homo sapiens
Source: Harmonizome dataset LINCS L1000 CMAP Signatures of Differentially Expressed Genes for Small Molecules
Set type: small molecule perturbation
Association: gene-small molecule associations by differential expression of gene following small molecule perturbation
Measurement: gene expression by L1000 assay

Increased expression (108):
- H2BC8 (H2B clustered histone 8)
- IER2 (immediate early response 2)
- FILIP1L (filamin A interacting protein 1 like)
- YPEL5 (yippee like 5)
- ODC1 (ornithine decarboxylase 1)
- BAG3 (BAG cochaperone 3)
- MAFB (MAF bZIP transcription factor B)
- IER5 (immediate early response 5)
- DCN (decorin)
- CDKN1A (cyclin dependent kinase inhibitor 1A)
- KLF4 (KLF transcription factor 4)
- HBD (hemoglobin subunit delta)
- JUND (JunD proto-oncogene, AP-1 transcription factor subunit)
- CCDC68 (coiled-coil domain containing 68)
- CHI3L1 (chitinase 3 like 1)
- SRGN (serglycin)
- MMP1 (matrix metallopeptidase 1)
- NUPR1 (nuclear protein 1, transcriptional regulator)
- H2BC6 (H2B clustered histone 6)
- FOS (Fos proto-oncogene, AP-1 transcription factor subunit)
- SCN3A (sodium voltage-gated channel alpha subunit 3)
- RUBCNL (rubicon like autophagy enhancer)
- ATF3 (activating transcription factor 3)
- ATF4 (activating transcription factor 4)
- ABCG2 (ATP binding cassette subfamily G member 2 (JR blood group))
- VWF (von Willebrand factor)
- HBB (hemoglobin subunit beta)
- PAPSS2 (3'-phosphoadenosine 5'-phosphosulfate synthase 2)
- CITED2 (Cbp/p300 interacting transactivator with ED-rich tail 2)
- HSPA1A (heat shock protein family A (Hsp70) member 1A)
- MT1M (metallothionein 1M)
- NT5E (5'-nucleotidase ecto)
- HERPUD1 (homocysteine inducible ER protein with ubiquitin like domain 1)
- COL1A1 (collagen type I alpha 1 chain)
- TYROBP (transmembrane immune signaling adaptor TYROBP)
- EIF5 (eukaryotic translation initiation factor 5)
- HSPA6 (heat shock protein family A (Hsp70) member 6)
- DNAJB1 (DnaJ heat shock protein family (Hsp40) member B1)
- INSIG1 (insulin induced gene 1)
- CLU (clusterin)
- H2BC9 (H2B clustered histone 9)
- MMP9 (matrix metallopeptidase 9)
- KLK8 (kallikrein related peptidase 8)
- 1060P11.3
- C1QA (complement C1q A chain)
- HMGCS1 (3-hydroxy-3-methylglutaryl-CoA synthase 1)
- PPP1R15A (protein phosphatase 1 regulatory subunit 15A)
- ZC3HAV1 (zinc finger CCCH-type containing, antiviral 1)
- KCTD5 (potassium channel tetramerization domain containing 5)
- KLF6 (KLF transcription factor 6)
- ZFP36 (ZFP36 zinc finger CCCH-type)
- ARC (activity regulated cytoskeleton associated protein)
- GAB2 (GRB2 associated binding protein 2)
- NR4A2 (nuclear receptor subfamily 4 group A member 2)
- GATA2 (GATA binding protein 2)
- PMAIP1 (phorbol-12-myristate-13-acetate-induced protein 1)
- DNAJB9 (DnaJ heat shock protein family (Hsp40) member B9)
- MAP1LC3B (microtubule associated protein 1 light chain 3 beta)
- H1-2 (H1.2 linker histone, cluster member)
- LXN (latexin)
- KLK5 (kallikrein related peptidase 5)
- TCF4 (transcription factor 4)
- ID2 (inhibitor of DNA binding 2)
- TRIB1 (tribbles pseudokinase 1)
- DUSP1 (dual specificity phosphatase 1)
- TNFAIP3 (TNF alpha induced protein 3)
- PTPRO (protein tyrosine phosphatase receptor type O)
- MMP7 (matrix metallopeptidase 7)
- SCD (stearoyl-CoA desaturase)
- DUSP5 (dual specificity phosphatase 5)
- JUN (Jun proto-oncogene, AP-1 transcription factor subunit)
- HMOX1 (heme oxygenase 1)
- S100P (S100 calcium binding protein P)
- MEG3 (maternally expressed 3)
- CD200 (CD200 molecule)
- COL6A1 (collagen type VI alpha 1 chain)
- PCDH17 (protocadherin 17)
- IGL (immunoglobulin lambda locus)
- DDIT4 (DNA damage inducible transcript 4)
- TXNL4B (thioredoxin like 4B)
- JUNB (JunB proto-oncogene, AP-1 transcription factor subunit)
- EIF1 (eukaryotic translation initiation factor 1)
- PDGFRA (platelet derived growth factor receptor alpha)
- LOC100505650
- CHAC1 (ChaC glutathione specific gamma-glutamylcyclotransferase 1)
- BTG2 (BTG anti-proliferation factor 2)
- HSPH1 (heat shock protein family H (Hsp110) member 1)
- EEF1A2 (eukaryotic translation elongation factor 1 alpha 2)
- ELANE (elastase, neutrophil expressed)
- SST (somatostatin)
- GAS6 (growth arrest specific 6)
- IFRD1 (interferon related developmental regulator 1)
- MEF2C (myocyte enhancer factor 2C)
- JCHAIN (joining chain of multimeric IgA and IgM)
- BLNK (B cell linker)
- GADD45A (growth arrest and DNA damage inducible alpha)
- FOSB (FosB proto-oncogene, AP-1 transcription factor subunit)
- ASNS (asparagine synthetase (glutamine-hydrolyzing))
- MAN1A1 (mannosidase alpha class 1A member 1)
- H2BC7 (H2B clustered histone 7)
- HGF (hepatocyte growth factor)
- MSX1 (msh homeobox 1)
- MUC16 (mucin 16, cell surface associated)
- GADD45B (growth arrest and DNA damage inducible beta)
- UCP2 (uncoupling protein 2)
- IRF1 (interferon regulatory factor 1)
- XBP1 (X-box binding protein 1)
- GSE1 (Gse1 coiled-coil protein)

Decreased expression (70):
- FNDC3B (fibronectin type III domain containing 3B)
- KCNS3 (potassium voltage-gated channel modifier subfamily S member 3)
- GOLGA8A (golgin A8 family member A)
- TOP2A (DNA topoisomerase II alpha)
- CXCL8 (C-X-C motif chemokine ligand 8)
- TFAP2B (transcription factor AP-2 beta)
- ADARB1 (adenosine deaminase RNA specific B1)
- GPX2 (glutathione peroxidase 2)
- SVIL (supervillin)
- TNS3 (tensin 3)
- BST2 (bone marrow stromal cell antigen 2)
- AKR1C3 (aldo-keto reductase family 1 member C3)
- B3GNT1
- PRORP (protein only RNase P catalytic subunit)
- HOXA10 (homeobox A10)
- EMG1 (EMG1 N1-specific pseudouridine methyltransferase)
- CNPY2 (canopy FGF signaling regulator 2)
- ADO (2-aminoethanethiol dioxygenase)
- FEN1 (flap structure-specific endonuclease 1)
- INPP4B (inositol polyphosphate-4-phosphatase type II B)
- ZBED5 (zinc finger BED-type containing 5)
- AK4 (adenylate kinase 4)
- SRSF11 (serine and arginine rich splicing factor 11)
- IGF1R (insulin like growth factor 1 receptor)
- ATP13A3 (ATPase 13A3)
- KLF9 (KLF transcription factor 9)
- GRWD1 (glutamate rich WD repeat containing 1)
- ERBB3 (erb-b2 receptor tyrosine kinase 3)
- ZCCHC24 (zinc finger CCHC-type containing 24)
- PRPF4 (pre-mRNA splicing tri-snRNP complex factor PRPF4)
- KCNJ15 (potassium inwardly rectifying channel subfamily J member 15)
- SLC25A12 (solute carrier family 25 member 12)
- BLCAP (BLCAP apoptosis inducing factor)
- DDX17 (DEAD-box helicase 17)
- KLHL9 (kelch like family member 9)
- ATF6 (activating transcription factor 6)
- SPTSSA (serine palmitoyltransferase small subunit A)
- SCAND1 (SCAN domain containing 1)
- RRS1 (regulator of ribosome synthesis 1)
- IMP3 (IMP U3 small nucleolar ribonucleoprotein 3)
- NAV2 (neuron navigator 2)
- PRSS23 (serine protease 23)
- COL4A5 (collagen type IV alpha 5 chain)
- TXNDC9 (thioredoxin domain containing 9)
- KANK1 (KN motif and ankyrin repeat domains 1)
- GP2 (glycoprotein 2)
- NFIB (nuclear factor I B)
- FXYD3 (FXYD domain containing ion transport regulator 3)
- DST (dystonin)
- ARPP19 (cAMP regulated phosphoprotein 19)
- S100A2 (S100 calcium binding protein A2)
- CA12 (carbonic anhydrase 12)
- ABHD2 (abhydrolase domain containing 2, acylglycerol lipase)
- CCNF (cyclin F)
- BDH1 (3-hydroxybutyrate dehydrogenase 1)
- KRT17 (keratin 17)
- MARCKS (myristoylated alanine rich protein kinase C substrate)
- GABPB1-IT1 (GABPB1 intronic transcript)
- ADRB2 (adrenoceptor beta 2)
- SLC27A2 (solute carrier family 27 member 2)
- EXOSC7 (exosome component 7)
- SRPX (sushi repeat containing protein X-linked)
- QDPR (quinoid dihydropteridine reductase)
- ACP6 (acid phosphatase 6, lysophosphatidic)
- TMEM43 (transmembrane protein 43)
- NREP (neuronal regeneration related protein)
- VGLL4 (vestigial like family member 4)
- EXOSC4 (exosome component 4)
- NIBAN1 (niban apoptosis regulator 1)
- KHDC4 (KH domain containing 4, pre-mRNA splicing factor)
